CDH1
Homo sapiens, Harmonizome dataset LINCS L1000 CMAP CRISPR Knockout Consensus Signatures

cadherin 1, type 1, E-cadherin (epithelial). This gene is a classical cadherin from the cadherin superfamily. The encoded protein is a calcium dependent cell-cell adhesion glycoprotein comprised of five extracellular cadherin repeats, a transmembrane region and a highly conserved cytoplasmic tail. Mutations in this gene are correlated with gastric, breast, colorectal, thyroid and ovarian cancer. Loss of function is thought to contribute to progression in cancer by increasing proliferation, invasion, and/or metastasis. The ectodomain of this protein mediates bacterial adhesion to mammalian cells and the cytoplasmic domain is required for internalization. Identified transcript variants arise from mutation at consensus splice sites. [provided by RefSeq, Jul 2008] (NCBI Entrez Gene Database, 999)

Link: https://ncbi.nlm.nih.gov/gene/999
Set type: gene perturbation
Association: gene-gene associations by differential expression of gene A following perturbation of gene B
Measurement: gene expression by L1000 assay

Increased expression (250):
IGFBP5, MGP, LSM5, PROM1, NFATC3, CXCL14, MT1X, ASS1, MT1H, SFRP1, MYH11, HSPB1, MT1E, CRYAB, CRABP1, PLK1, MT1HL1, UCP2, MT1G, SERPINF1, MATN2, OLFM4, SYNM, LAMP5, CALCA,
NEFM, TUBB2B, TMT1A, TFF1, HOXC6, INSR, CLDN3, MKNK2, CYBA, SRPX, MT1F, EEF1A2, XPO7, THBS4, OLFM1, PEBP1, TCTA, BEX1, ACAA2, CXCL12, PBX3, ASCL1, CARMIL1, MAB21L2, CEACAM5,
MT2A, RELN, DCLK1, DES, ZIC1, GNAS, BPIFA1, FBP1, LGALS3BP, STC1, RET, HOXC10, MAGEA12, RGS5, POSTN, ITIH5, FCGBP, ATP1A2, MYBL2, TFF3, THBS2, LPCAT1, TTC39A, OPHN1, PCOLCE,
CCN2, CHGB, LYZ, NR2F2, GSTT1, TSPYL5, NES, HSPB8, TNNC1, QPRT, ACTG2, MEN1, MX2, TCN1, CDC20, CTSE, ATP5F1D, CCL21, GPC3, ANK2, APOD, MTUS1, EEF1D, LIPG, TPBG,
CREB3L1, PLA2G2A, KLF6, NEBL, SETBP1, PLIN2, CHRNA3, ZMYND8, LEFTY1, H2AZ2, PLN, CEP15, CYP1B1, TENT5A, STAT3, GOLGA8A, ENO2, TOMM20, MUC2, MXRA8, LMO3, IGFBP2, MFAP4, MMP3, PCP4,
STEAP3, NFIB, FHL1, AEBP1, COL16A1, FXR1, DST, GNA14, SCNN1A, C14orf132, SASH1, JUND, LY6E, IL6, PSMC5, CLTB, COL9A3, PRPH, MAFG, NUDC, LGALS4, MAPRE2, FGFR1, C7, NR2F6,
TP53, DKFZP586I1420, TCTN2, DLK1, DMBT1, MX1, WDTC1, NNAT, OXTR, IDH2, AATF, ELN, SPRY2, PCSK1N, KIF3B, KCND3, STUB1, DBN1, FLNC, L1CAM, MAT2A, FAM222B, LRRFIP1, SLIT2, FMO2,
ADGRA3, ZMAT3, SH3BGRL3, NUTF2, TGFBR3, NCAM1, RPS4Y1, P2RX5, NTRK3, PAPSS2, MYL9, ZMAT4, SGCG, PLAAT3, CLCA1, EPCAM, SSBP2, ABHD2, SPRED2, FKBP5, HNRNPL, SDC2, TUBB3, CCNI, ARMCX2,
HOMER1, CPT1A, MAOB, TPX2, ATP2A3, DKK1, RGS4, HYOU1, CAPN6, TIMM17B, LOC283683, RETREG1, ZC3HAV1, L1TD1, KDM5D, GALNT6, DACT1, IL17RB, PTPRN2, GOLGA8H, SF3A2, FABP1, PLEKHJ1, CIRBP, TCF7,
OBSL1, GSE1, ZBTB18, RASA4, FAXDC2, ACTC1, PFKL, RBM34, PDLIM3, EGR1, PIMREG, OXA1L, POLR2I, ESRP2, SOBP, ENTREP1, ATIC, CACNA2D2, ACAT1, ARMCX1, LRP4, SERPINA3, EIF5B, PTGS2, EFEMP2

Decreased expression (248):
DNAJA3, GJA1, MAP7, SERPINB2, RGCC, CSTA, CXCL10, TFEC, CXCL11, TNFSF10, ANXA1, BASP1, S100A8, HPGD, TACSTD2, HOPX, EREG, CD69, GRB7, S100A9, GZMA, CAV2, KRT14, CHAC1, CPA3,
CHN1, VCAM1, S100A2, APOBEC3G, GBP1, TNFAIP2, FXYD3, CSRP3, TPSAB1, ADO, CXCL13, SNAI2, KRT17, RNASE1, PTP4A1, DYNLT1, GPR65, PEA15, SOD2, KLK8, TRAM1, HPGDS, MNDA, CD86, CITED2,
RNF167, PERP, EVI2A, GLIPR1, LY96, SRGN, CLDND1, KRT6A, ELOVL5, FRMD4B, FCER1A, CAV1, RGS1, CSF2RB, WT1, CD34, PLAU, KRT5, CD59, SGK1, DRC9, ADIRF, COL4A5, CXCL9, CD48,
CA2, TNFAIP8, SAR1B, TNFSF4, RIN2, EFNB2, HBB, SERPINI1, PTGER4, CLEC2B, NPL, GSAP, TMEM106B, OPN3, HCRT, TSC22D1, BLVRB, GPX1, MET, GZMK, CLEC2D, SAMSN1, CYB5R4, KRT13, GIMAP4,
TCEAL9, HPSE, S100A12, CLC, BET1, CD46, CD40, TLE4, SIK1, GALNT7, NCOA4, NLRP2, RIT1, LAPTM4B, CLGN, SLPI, KLK7, MICAL2, BIRC3, DAPK1, RAD23B, SFN, CD9, IFI27, ABCC4,
GALNT1, XIC, CASP8, MS4A4A, IFT27, IGSF6, CST7, ATF3, DOCK4, NOC3L, SCEL, CLEC5A, JCHAIN, TMEM165, IL18, DCK, COG5, KLK10, TLR1, SGMS1, IL15, CD58, TARP, VAMP7, MARCHF1,
TM4SF1, CTNND1, WASHC4, GZMB, KLK5, ALDH3A1, IL2RB, BTN3A3, ADAM10, GUCY1A1, GIMAP6, SLC38A6, HHEX, CLDN1, YPEL5, SNX13, NCF2, IRF1, GNG10, PLAGL1, MYO1D, BPGM, SLC14A1, TNFRSF9, FBXO11,
PDE4B, DAB2, DSE, CLCA2, H2BC12, CAMK2N1, MSR1, CHMP5, BMAL2, ACP3, MSLN, PLA2G7, NELL1, KLK6, ZEB1, TPST2, FOSL2, CCR2, HTRA1, CRISP3, RASGRP1, GGH, WASF1, DUSP11, LYPD1,
LGALS2, MSMO1, GNG11, MAPK1, SLC1A3, GCLC, AKR1C3, SLC25A46, SNRPB, PCK1, FABP5, ARF4, RNF146, SLAMF7, ACSM3, BCL2A1, PIK3CA, IL18RAP, F13A1, MOSPD1, PEX3, MARCHF7, HAVCR1, PHACTR2, ZNF267,
CRTAM, ZDHHC11, CEACAM8, WNT5A, KRT6B, CASP1, MUC16, GPR88, G6PD, ANXA3, EGR2, ZCCHC10, FAM149B1, XCL1, CTSS, BEX3, MS4A3, SCGB1D2, RIPK2, SLC38A2, NCF4, RGS20, UXT
